Organism: Homo sapiens
Source: Harmonizome dataset LINCS L1000 CMAP CRISPR Knockout Consensus Signatures
Set type: gene perturbation
Association: gene-gene associations by differential expression of gene A following perturbation of gene B
Measurement: gene expression by L1000 assay

Increased expression (250):
TCIM, CXCL14, RPS4Y1, HOPX, IFI27, NPIPB3, TSPAN13, CLU, GPM6B, ATF3, STK10, CRYAB, DNAJC12, TUBB2A, EIF1AY, SELENOP, KDM5D, PCSK1, GSTA4, MCOLN1, CDKN1A, MBOAT7, TXNDC9, KHDRBS3, ADIRF,
BPHL, ISG15, NEDD9, NEBL, NPY1R, SPON2, AKAP12, S100A14, CHGB, SCGB2A2, UBE2L6, LCP1, HILPDA, MX1, CAMK2N1, RAB11FIP1, HTATIP2, CYB5A, SEL1L3, RNF167, S100P, MCAM, SPARCL1, ASS1, MREG,
TRIM22, MSMB, KLF6, ECM1, AQP3, IFIT1, NFATC3, IFITM1, APOD, SH3YL1, DEPP1, IFIH1, EDN1, INSM1, AGTR1, SGCG, CRABP2, TUBA1A, CRCT1, RARRES2, PSMB9, GULP1, IGFBP5, GPX1, EEF1A2,
CHRDL1, SERPINB6, SLC2A10, CEACAM5, IFI44L, NRCAM, TMEM100, TTC39A, CD52, LPCAT1, PSAP, RHCG, PRUNE2, CASP7, ACP5, C14orf132, ADM, PSMB8, DDIT4, PYCARD, BAMBI, YPEL5, HLA-B, UCHL1, NDRG4,
AHCY, CLDN7, IFI6, PTPRN2, OPN3, ADH1B, NR0B1, DHDDS, BPGM, VAMP5, PERP, LEFTY1, VAMP8, SPON1, OAS1, IL1RN, ISG20, CD59, TMEM176B, RSAD2, FGB, ATP6V0D1, MMP1, WIPI1, TNFRSF21,
MMP10, CXCL5, ENOPH1, E2F2, PWP1, SCUBE2, BLNK, CDH1, NDN, CPE, PLA2G4C, DDX3Y, TMEM140, MAPKAPK2, SERPINB2, COX7A1, GABARAPL1, ITIH5, ERAP2, FABP7, MYO1C, RFTN1, S100A7, FKBP11, USP6NL,
TAC1, SNHG32, H2AC6, SAT1, GRN, ANXA6, TAPBP, ABCA8, TPD52, BTG1, NRN1, VWF, CEACAM6, GBA1LP, TUBB2B, PDZK1IP1, DUSP5, TSPAN12, SERPINA3, BAG1, LXN, RABAC1, PROM1, RCAN1, LYPD3,
USP18, ARMCX2, PKIG, PALMD, CYP24A1, SERPINB1, SCEL, BEX4, EGR3, TAP1, COQ8A, FRZB, KLF10, MAP1LC3B, AMZ2, IRF6, PTK6, PRDX2, CNOT4, RAMP1, SYBU, LDB2, THBS1, SPINK2, COX7A2L,
PRKACB, LTF, BMP2, ADA, PCDH8, SLC1A1, TRIAP1, LASP1, BAALC, LRRN3, PAPSS2, COG7, EPHA3, CDH5, ABCA12, HTR2B, MGLL, CHGA, RGS17, EAF2, DNAJB1, AMACR, CXCL6, CD81, QPCT,
CCNG2, SLC6A14, MEOX2, ANGPT2, CTSA, PLIN2, MAP9, NBEAL2, TNFRSF1A, IRF7, CRNN, FHL1, MEN1, ATP8B1, DACH1, CLDN4, DDX11, CCN2, DBNDD1, ACTA2, RND1, VWA5A, TMEM176A, SLURP1, CD36

Decreased expression (248):
XIC, KIF20A, PDGFC, SLC25A13, MAGEA3, F13A1, DPYD, COL11A1, IL6ST, PRKCA, PMP22, WT1, RDX, ATAD2, TMEM158, SLC16A1, EML4, BASP1, VSIG4, ENC1, MEIS2, SEMA3C, CBS, VEGFC, DLG1,
SCARB2, PRAME, DPYSL3, APOB, NIBAN1, NBPF10, SGK1, HIPK3, SMC1A, CPVL, ANPEP, STEAP3, CEP55, LEF1, DEPDC1, SLC39A14, EIF4G1, OSMR, NOTCH2, FADS1, PRC1, NMU, LMNB1, NKX3-1, MEF2C,
CHI3L1, FUT8, CTPS1, DDR2, EMP3, ZBTB18, CCNA2, NIT1, YAP1, SKP2, HDDC2, MAGEA12, LGALS2, ADORA2B, CD163, EXOC5, PRKAR2A, NCAPD3, SLC7A7, ITM2A, SMC2, FBXO21, KIF14, PHGDH, FRS2,
TBC1D9B, AUTS2, MTRR, IL7R, PDP1, ANKRD10, GNA13, SLCO1B3, TSPAN4, MS4A3, SYNCRIP, DNAJA3, FOXD1, CYP2B6, FOLR1, MDFIC, NIPSNAP2, RHOBTB3, MARCHF6, DLAT, FCER1G, FZD6, ANP32E, SUV39H1, NRGN,
PCSK6, CTDSP2, KCTD9, HIC2, HMGCS2, CHST2, MBNL1, TRIP13, MTUS1, NPM3, COL6A3, SAMSN1, CXCL9, DDAH1, TPD52L1, LRP12, ASPM, CDC45, SLC25A24, TUBGCP3, TPSAB1, EDEM3, KYNU, IKBKE, NACC2,
KMT5B, IFT57, MAP3K2, MECOM, SPIN1, APOA1, PSRC1, TMEM243, CHEK1, S100A9, ZBTB38, NNT, PLBD1, ADGRA3, ELL2, STAG1, GSTA1, LAPTM4B, RESF1, SQLE, P2RY13, H2AX, CAVIN1, NUP50, UCHL5,
REEP1, CEP170, HACD1, TENT4A, PRSS21, ZNF532, CADM1, CRTC3, KIF23, C3AR1, OIP5, KAT6B, MPRIP, S100A2, SLC1A3, NEK7, KCNN3, APOH, NEDD4, GNAQ, ADCY1, SPC25, RGS1, KDM3B, FAM171A1,
CCDC86, FDX1, DNMT1, KEAP1, SPEN, ACAD8, TBC1D9, AHSG, LSM5, DMXL2, USP13, FXYD5, ALCAM, KIF18B, GTF2I, CES1, ASGR2, GABRE, ALB, IL27RA, TFDP1, SAMHD1, EPHX1, RBMS3, PSD3,
HSPA9, MICAL2, DCBLD2, RPS6KA5, KIF1B, CRKL, NAV3, MCM2, MAST2, TCERG1, MFHAS1, HACD3, BCL6, CTSH, TRIM44, GNA11, FYB1, IPO5, SRSF1, APBA2, SEC23A, SAFB2, DOCK9, NUSAP1, FGFR3,
SDC2, FASTKD3, PFDN2, MARCHF1, SRPRA, USP21, RAB31, NUCKS1, MCM10, ERBIN, TTK, PHACTR2, SVIL, HMGN3, PCDH7, FUCA1, SUCLG2, RPS6KA3, POLA2, TYMS, SEC63, REEP5, AXL

Set: CATSPER1
cation channel, sperm associated 1. Calcium ions play a primary role in the regulation of sperm motility. This gene belongs to a family of putative cation channels that are specific to spermatozoa and localize to the flagellum. The protein family features a single repeat with six membrane-spanning segments and a predicted calcium-selective pore region. [provided by RefSeq, Jul 2008] (NCBI Entrez Gene Database, 117144)
Link: https://ncbi.nlm.nih.gov/gene/117144
